CA-44-WJ06_10uM
Homo sapiens, Harmonizome dataset NIBR DRUG-seq U2OS MoA Box Gene Expression Profiles

Dose=10uM, Tnp-470, Methionine Aminopeptidase-2 (MetAP2) Inhibitors;Angiogenesis Inhibitors targeting METAP2 (Novartis, 369976)

Link: https://pubchem.ncbi.nlm.nih.gov/compound/369976
Set type: drug perturbation
Association: gene-drug perturbation associations by differential expression of gene following drug perturbation
Measurement: gene expression by RNA-seq

Increased expression (2):
- MT2A (metallothionein 2A)
- PPDPF (pancreatic progenitor cell differentiation and proliferation factor)

Decreased expression (4):
- RTL8A (retrotransposon Gag like 8A)
- IGFBP5 (insulin like growth factor binding protein 5)
- TGFB1 (transforming growth factor beta 1)
- LIMS2 (LIM zinc finger domain containing 2)
